Gene list: CPC006 A375 24H-BRD-A41451487-160.0
Species: Homo sapiens
Database: Enrichr library LINCS L1000 Chem Pert
Set type: genes differentially expressed after treatment with a drug or compound
Resource: https://clue.io/

Up-regulated or higher (207):
ABCB4, ABR, ACD, ACTL7A, ADCY2, ADCYAP1, ADRA2C, ADSL, AGGF1, AGO2, AKAP8L, AKR1C2, ANGPT2, ANKRA2, ANP32A, AOX1, AQP1, ARHGAP12, ARHGEF3, ARSD, ASPN, ASRGL1, ATP1B1, ATP2A3, BCL6,
BRD3OS, BSPRY, BTF3P11, BTNL2, C5, CACNA1G, CACNA1H, CALM3, CAPRIN1, CCDC144A, CCDC91, CCL25, CCND1, CDH3, CEP76, CFH, CGA, CHAC1, CLCNKB, CMAS, COPS7B, COPS8, CPD, CRELD2, CRTAP,
CXCL2, CXCR5, CYP2E1, DDX28, DDX31, DICER1, DNM1L, DNMT1, DNMT3L, DPM2, DPT, DTL, DTNA, DVL1, ENDOU, EPN2, ERG, ERO1A, ETV2, EXOSC4, EZH1, FAM131B, FBXO24, FNBP1, FOXC2,
FOXRED2, FSCN1, FSD1, FZR1, GAPDH, GFI1, GFUS, GTF2H2B, HACL2, HADHA, HAVCR1, HNF4G, HOMER2, HSP90B1, HSPH1, HUNK, HUS1, IDUA, IGHM, IGHMBP2, INF2, ING1, IPPK, ITGA4, ITGB1BP1,
ITGB5, ITGB6, ITPR1, IVD, JAG2, JPT2, KCND3, KDM4A, KDM5B, KIAA0894, KLHL26, KLHL27, KRT5, LAP3, LIN7A, LMO4, LMX1B, LOC145678, LOXL1, MAPK1IP1L, MARS1, MEAK7, MELK, MLEC, MNAT1,
MOCS2, MPP3, MPZL1, MTCL1, MVB12B, NHLRC2, NPHP4, NPM1, NPRL3, NPTN, NR0B1, NR0B2, NR3C1, NR4A2, NREP, NRXN3, OAT, OGT, PATJ, PCNA, PGAM1, PGGT1B, PHGDH, PID1, PKP3,
PLA2G2E, PLCE1, PLS1, PPCDC, PPP1CC, PPP2R5D, PRKAG2, PROM1, PRPF18, PSORS1C2, PTK2B, PTMA, RBKS, RELB, RFC5, RGS9, RNF19B, RPA2, RTN3, SCCPDH, SFRP1, SLC27A3, SMC1A, SOS2, SYTL2,
TAF1D, TAF4, TAPBPL, TAX1BP1, TBC1D1, TBC1D13, TCP10L3, TCP11L1, TFAP2A, TG, TGFB2, TGM4, THY1, TIMP3, TJAP1, TLE4, TMEM156, TRPM3, TXNRD1, UBQLN2, UBR7, UNC93B1, VEGFA, WASHC3, XK,
YIPF1, YME1L1, YRDC, ZCCHC24, ZNF10, ZNF512B, ZNF586

Down-regulated or lower (234):
APAF1, ATP5MJ, BABAM2, DHRS7B, NIBAN1, RC3H2, NTRK2, ACTR5, ARTN, POU4F2, CHRNA4, CALR, CNTLN, ARID1A, CLN3, KIAA0753, POU4F3, C2CD2, DOT1L, CYP1A1, GCAT, ERG, CCZ1, WASF3, DNAJC9,
CD47, RAB4A, EYA2, ATP2C1, DCK, HOOK1, HLA-DMA, DCAKD, GP2, PTPN1, IKBKE, NPRL3, CDKL5, DLK2, SACK1E, DEGS1, KCNN2, RPS6, COL16A1, CHST3, CHL1, AKT1, ACSBG1, RPN1, CIAO1,
CLEC5A, CPNE6, CDC25A, KIF14, CES3, PCM1, ARHGAP25, CASP2, ELMO1, TGFBR2, FAM114A2, NR1H2, CPSF7, AAK1, AREG, RAB27A, QTMAN, HCN2, CD84, AASDHPPT, AICDA, SHC1, PSMG1, LINC00574, OXSM,
DDX17, CD86, DUSP3, ALPL, STAT5B, ADO, ASB1, ATP6V0A2, COL5A1, SKP1, GHR, DEPDC5, DHRS2, LSR, ALDH6A1, AMBN, ADD3, ASAP3, CREBBP, KIFBP, CNTNAP1, COL11A1, ECM1, ADGRB3, PEBP1,
GARNL3, TOP2A, COPB2, CHKA, PUF60, EXOSC2, CD69, CCDC40, SATB1, ACTB, FGF2, FRMD4B, CABP1, ECEL1, GPLD1, CDK10, LINC01565, FXR1, ARHGAP33, ZNF451, CCDC33, ABHD5, CDKN2D, GGA1, TEDC2,
FAM163A, RADX, CALM3, C2orf72, FGFR1, BHLHE40, GUCY1A2, CDC14A, GRK3, CLDN18, RMC1, ARF1, ESRRA, CRNN, ZNF862, CDK2, BLCAP, PTK2, MYL9, NOP14-AS1, DLD, CEACAM5, FOLH1, CAPRIN2, FH,
ATXN7L1, BCAT1, ATP6V1D, MARCKS, CNOT4, FBXW4P1, BTN3A1, EBP, GTF2A1, CIB2, EGFR, ABCD1, CACNB1, DAXX, CACNA1I, HADHB, ADCY2, BCL7A, TNFRSF4, BCLAF1, CLIC4, ATF7IP, ST3GAL5, NDUFS3, CPS1,
HBB, COL10A1, CNPY2, CD55, POP4, NT5DC2, SLC2A6, CACTIN, MYDGF, OXCT1, DYRK1B, PUM2, RPL23AP7, CD1E, ANKRD13C-DT, FERMT2, PIGB, PPP1R7, COL4A6, GZMH, NENF, ATP7A, CDC42BPA, CEP57, SUGCT,
CSNK2A1, EVA1B, ATRN, SPDEF, H2BC8, H1-1, DYNLL1, COPE, KYAT3, FXR2, AP4S1, APPBP2, LRRC41, CDH18, HMGN2, IKBKB, DNAH3, GFI1B, HROB, ASS1, ARL1, DAG1, TIMM17B, CSPG4, CPSF1,
BPIFA1, CALD1, ATP8B4, HNRNPL, GABRG2, PPP1R17, RUVBL1, ASPH, GTF2H5
